Organism: Rattus norvegicus
Source: Enrichr library TG GATES 2020
Set type: genes differentially expressed in rat or human cells and tissues after a compound
Resource: https://toxico.nibiohn.go.jp/english/

Genes (913):
2610008E11Rikl, Abcb1a, Abcb6, Abcc3, Abcc4, Abcc6, Abcc8, Abcc9, Abcg8, Abhd11, Abhd2, Abhd4, Abi3bp, Abitram, Ablim1, Acad9, Dap, Acbd6, Ackr4, Aco1, Aco2, Acot1, Acot2, Acot3, Acot4,
Acot9, Acsm2, Acsm3, Acsm5, Adam11, Adamts15, Adamts9, Adgre1, Adgrf5, Adgrg2, Adgrg6, Adh4, Adora2b, Adra2b, Afg3l2, Afp, Agl, Agpat3, Agtpbp1, Agxt, Aif1, Aig1, Aimp2, Akr1b15, Akr1b7,
Akr1c1, Akr1c8, Akr1d1, Akr7a3, AKR7A5, Alas1, Alas2, Aldh1a1, Aldh1a7, Aldh1b1, Alox15, Alox5ap, Amacr, Amt, Anapc1, Anapc2, Ang, Ankrd33b, Ano10, Ano7, Anxa1, Anxa3, Anxa7, Aox1, Ap1s2,
Apex1, Apoa4, Apol7b-ps1, Apol9a, App, Aqp1, Aqp7, Por, Arhgap11a, Arhgap23, Arhgef28, Arl5a, Arpin, Arpp19, Asb5, Asf1a, Asl, Asns, Ass1, Atp1b1, Atp5if1, Atr, Atrn, Aurka, Avpr1a,
Axin2, Axl, B2m, B4galt5, BCL2A1A, Bex3, Bkgd, Bmf, Brca1, Bub1, Bub1b, Bud23, C11h21orf91, C11h3orf70, C1h11orf24, C1qa, C1qb, C1qbp, C1qc, C1qtnf1, C1rl, C1S1, C2h1orf162, C2h4orf33, C3h20orf144,
Ca2, Ca3, Cab39l, Cabcoco1, Cacna1f, Cacybp, Calcrl, Calr3, Camk2d, Capg, Caprin2, Cask, Casp1, Cav2, Ccdc80, Ccdc85c, Ccl6, Ccna2, Ccnd1, Ccne2, Cct6a, Cd200r1l, Cd276, Cd38, Cd48,
Cd53, Cd5l, Cd63, Cd68, Cd74, Cdc50b, Cdca2, Cdca3, Cdca5l1, Cdca7, Cdca8, Cdh11, Cdk14, Cdkn2c, Cdt1, Cela1, Cemip, Cenpf, Cenpk, Cenpq, Cep57l1, Cgref1, Chaf1a, Chchd6, Chmp4c,
Cidea, Ciita, Cimap1b, Cinp, Cldn25, Clec14a, Clec4a1, Clec4a3, Clec4f, Cltb, Cmtm3, Cmtm6, Cmtm8, Cmya5, Col14a1, Col1a1, Col1a2, Col3a1, Col5a1, Col5a2, Col6a1, Col6a3, Colec12, Comtd1, Coq10a,
Coro1a, Cpped1, Cpq, Cpt2, Cpz, Crat, Crcp, Crebrf, Creg1, Crem, Crim1, Crip1, Cryl1, Csf1r, Csrp1, Ctf1, Ctla2a, Ctps1, Ctps2, Ctse, Ctss, Cxadr, Cxxc1, Cybb, Cybrd1,
Cyfip2, Cyp1a1, Cyp2d4, Cyp2t1, Cyp2u1, Cyp3a23-3a1, Cyp3a9, Cyp4b1, Cyp8b1, Cystm1, Cyyr1, Dab1, Dctn1, Dctpp1, Ddah1, Ddx60, Decr1, Decr2, Dhdds, Dhrs1, Diaph3, Dlgap1, Dlst, Dmpk, Dnm1l,
Dock10, Dpcd, Dpyd, Dscc1, Dstl1, Dtl, Duoxa1, Dus4l, Dusp1, Dut, Dync2h1, E2f1, Ech1, Eci1, Ect2, Ednrb, Eef1akmt2, Efemp1, Efna5, Egr1, Ehhadh, Eif2b3, Eif4ebp1, Elovl5, Eml4,
Emp2, Entpd5, Epb41l5, Ephb6, Ephx1, Ercc6l, Eri2, Esco2, Espl1, Etfbkmt, Evi2b, Evl, Extl1, Ezh2, Fabp2, Fads2, Fam117b, Fam151b, Fancb, Fancd2, Fastkd2, Fbf1, Fbln5, Fcer1g, Fcgr1a,
Fcna, Fem1b, Fer1l5, Fgd2, Fgf1, Fggy, Fgl1, Fgl2, Fhl2, Filip1l, Fkbp11, Flii, Flvcr2, Fmo1, Fndc3b, Foxn3, Foxp1, Foxp2, Fry, Fxyd5, Fyb1, Gaa, Gadd45a, Gadl1, Galk1,
Gar1, Garnl3, Gart, Gas6, Gask1b, Gatb, Gbp2, Gclc, Gclm, Gemin8, Ggt1, Ghrl, Gins1, Gjd3, Gldc, Glipr1, Gls, Gls2, Glyatl2, Gmnn, Gmppb, Gnai3, Gnmt, Got1, Gpatch4, Gpld1,
Gpnmb, Gpr137b, Gpr146, Gpsm2, Gpt2, Gpx2, Grin2c, Gsr, Gss, Gsta1, Gstcd, Gsta3, Gstm2, Gsta4, Gstm3, Gstm4, Gstm7, Gstp1, Gstp3, Gstt1, Gstt3, Gtse1, Gulo, Gyg1, H1f0, H2ax,
H6pd, Hacl1, Hao2, Hbb-b1, Hck, Hdhd2, Hebp2, Herc3, Hibch, Hlcs, Hltf, Hmgcr, Hmmr, Hopx, Hpgd, Hpgds, Hprt1, Hscb, Hsd17b6, Hsdl2, Htatip2, Hyal3, Ica1, Icoslg, Id4,
Ifitm1, Ift122, Igf2bp3, Igfals, Igfbp2, Igfbp3, Igfbp4, Igll2, Igsf6, Il18, Il18bp, Il33, Incenp, Inhba, Inpp1, Insig2, Ints6l, Ipo11, Ipo5, Iqgap3, Isg20, Islr, Isyna1, Itgal, Itgb2,
Itih1, Jam2, Jpt1, Elk3, Kctd11, Kif11, Kif18b, Kif20a, Kif20b, Kif22, Kif23, Kif3a, Kifc1, Kifc3, Krt79, Krt87, Kxd1, L3mbtl2, Lama3, Laptm5, Lcp1, Cdk1, Lepr, Lgals1, Lgalsl,
Lgsn, Lilra5, Limd2, Lin9, Lipc, Lmnb1, LOC100910973, LOC100911506, LOC100912449, LOC102550606, LOC102552343, LOC102554026, LOC102557498, LOC134484068, LOC501038, Lox, Loxl2, Lpp, Lrg1, Lrp3, Lrp5, Lrrc51, Lrrc8c, Lrtm2, Lsm10,
Ly86, Lyplal1, Lyrm2, Lyz2, Mad2l1, Mal2, Malsu1, Man1c1, Manba, MCHM2, Mcm3, Mcm4, Mcm5, Mcm6, Mcm7, Mcrip2, Mdc1, Mdm2, Me1, Me3, Melk, Mertk, Metap1d, Mettl15, Mfhas1,
Mga, Mgam, Mgat4b, Mgll, Mgme1, Mgst2, Mipep, Mis18a, Mki67, Mlec, Mmd2, Mmgt1, Mmp2, Mms22l, Mnd1, Mreg, Mrm2, Mrpl12, Mrpl49, Mrps18b, Mrps2, Mrps27, Mrps33, Ms4a7, Mt2,
Mterf2, Mtmr7, Mup4l1, MUP8, Mybl1, Myo1b, Naa10, Nampt, Nap1l1, Napsa, Ncapd2, Ncaph, Nckap1l, Ndc1, Ndufaf4, Ndufaf7, Nectin3, Neu2, Nfam1, Nfe2l1, Nhej1, Nif3l1, Nit1, Noa1, Nox4,
Npas2, Npl, Nqo1, Nr3c1, Nrep, Nrg1, Nsd3, Nsun4, Nt5e, Nubpl, Nudt6, Nuf2, Nufip1, Nup43, Nusap1, Oaf, Obp3, Odc1, Odf2l, Ola1, Olr59, Osgepl1, Otulinl, P2ry10b, P4ha2,
Pabpc4, Pafah1b3, Palm2akap2, Pamr1, Paox, Papss2, Parpbp, Parvb, Pbk, Pck1, Pck2, Pclaf, Pcna, Pdcl3, Pde2a, Pde4b, Pde7a, Pdgfra, Pdgfrb, Pdss2, Pdxkl1, Pf4, Pfkp, Pggt1b, Phf6,
Phgdh, Pi4k2b, Pigt, Pik3c2g, Pip4p2, Pitrm1, Pkdcc, Pklr, Pla2g12a, Pla2g4a, Pla2g6, Plaat1, Plau, Plce1, Pld4, Plek2, Plin2, Plin3, Plk1, Plk4, Plpp2, Plpp3, Plscr1, Pltp, Plvap,
Pmepa1, Pmm1, Pno1, Pola1, Pold2, Pole, Rpa2, Polr3g, Popdc2, Pou6f1, Pparg, Ppp1r3d, Ppp2r1b, Prc1, Prelid2, Prkcb, Prlr, Prodh1, Prodh2, Prox1, Prps1, Prr5, Prss32, Prune2, Psat1,
Psip1, Psma7, Psmb3, Psmb4, Psmc4, Psmd14, Psmd2, Psmg2, Psmg3, Psph, Pter, Ptgr1, Ptgs1, Pth1r, Ptn, Ptpn18, Ptprb, Ptprc, Ptprf, Ptprm, Ptprs, Ptrh2, Purb, Pus7l, Pusl1,
Pycard, Pycr3, Qrsl1, R3hdm2, Rab27a, Rac2, Racgap1, Rad18, Rangrf, Raph1, Rarb, Rb1, Rbl1, Rbp7, Rcan2, Reep6, Resf1, Rexo2, Rfc2, Rfc3, Rfc4, Rhbdd3, Rhbdf1, Ribc1, Ripply1,
Rmdn2, Rnase4, Rnaseh2a, Rnaseh2b, Rpf2, Rpl18a, Rpl23a, Rprm, Rrp12, Rsad2, RT1-Ba, RT1-Da, RT1-S3, S100a4, S100a9, S1pr1, Sash3, Sat2, Scamp5, Scd, Sds, Sema6a, Serpina11, Serpina3n, Serpina4,
Serpina7, Serpinb1a, Serpinb6b, Sert1, Sesn2, Sesn3, Sez6, Sgk1, Sh3glb1, Shcbp1, Sik2, Siral2, Sirt4, Ska1, Ska3, Slc13a3, Slc13a4, Slc13a5, Slc16a6, Slc17a1, Slc17a3, Slc1a2, Slc22a30, Slc22a5, Slc22a8,
Slc25a15, Slc25a20, Slc25a28, Slc25a39, Slc26a1, Slc28a2, Slc34a2, Slc35e3, Ca1, Slc48a1, Slc66a3, Slc6a6, Slc6a9, Slco1a6, Slco1b2, Slfn2, Slfn5, Smad7, Smagp, Smarcad1, Smc2, Smoc1, Smpd3, Smyd2, Snrpa,
Snx10, Spag5, Spc24, Spc25, Spdl1, Spin2b, Spink1, Spmip11, Sri, Srsf10, Srxn1, St3gal1, St8sia1, Stac3, Stard13, Stn1, Styxl1, Sugct, Sulf2, Sult1a1, Sult1c2a, Sult1c3, Sult2a2, Sult2a6, SUPT3,
Syf2, Syk, Tacc3, Taf4b, Tars2, Tars3, Tbrg4, Tcf19, Tcn2, Tcp11l2, TCPM1, Tek, Tfdp2, Tfec, Tfpi, Tfrc, Tgm4, Thnsl1, Thoc5, Thop1, TIC1, Timm10b, Timm17a, Timp3, Tk1,
Tkfc, Tkt, Tlcd1, Tle3, Tlr8, Tm6sf1, Tma16, Tmem120a, Tmem140, Tmem163, Tmem164, Tmem178a, Tmsb4x, Tmtc1, Tnfaip8l3, Tnfrsf9, Tnpo1, Tomm5, Tpm3, Trappc10, Trhde, Trib3, Tril, Trim37, Trip11,
Trmt10a, Trmt6, Trub1, Tsc22d1, Tsen2, Tspan13, Tspan33, Tspo, Tspyl4, Tstd3, Ttk, Tubb4b, Tubb5, Tubb6, Tusc3, Txnrd1, Tyrobp, Ube2c, Ube2t, Ugdh, Uggt1, Ugt2a1, Ugt2b1, Ugt2b34, Ugt2b34l1,
Ugt2b7, Uhrf1, Usp14, Usp9x, Vars1, Vav2, Vezt, Vldlr, Vnn1, Vps52, Wdhd1, Wdr18, Wfdc3, Wipf1, Wls, Wnt4, Wsb1, Wwc3, Xiap, Xkr5, Xpnpep3, Xpo4, Xrcc5, Xrcc6, Yars1,
Yars2, Ypel3, Zdhhc2, Zeb2, Zfp267, Zfp367, ZNF182, Zpr1, Zscan5b, Zwilch, Zwint

Gene set: 3d TCP
